Gene set: BD-60-ZK54_1uM
Species: Homo sapiens
Database: Harmonizome dataset NIBR DRUG-seq U2OS MoA Box Gene Expression Profiles
Description: Dose=1uM, 4-[4-(4-(6-Chloronaphthalene-2-sulfonyl)piperazine-1-carbonyl)phenyl]pyridine 1-oxide, Inhibitors of Blood Coagulation Pathways;Coagulation Factor Xa Inhibitors targeting F10 (Novartis, 22628097)
Link: https://pubchem.ncbi.nlm.nih.gov/compound/22628097
Set type: drug perturbation
Association: gene-drug perturbation associations by differential expression of gene following drug perturbation
Measurement: gene expression by RNA-seq

Increased expression (13):
MT1E MYL12B RPL38 FAU NDUFAF8 COX6B1 TOMM5 NDUFA9 MYDGF SSR4 RPS19 RPL31 HSPA8

Decreased expression (21):
- RPL11 (ribosomal protein L11)
- RPS14 (ribosomal protein S14)
- SF3B6 (splicing factor 3b subunit 6)
- ZNF740 (zinc finger protein 740)
- NFKBIA (NFKB inhibitor alpha)
- MYL6 (myosin light chain 6)
- PPDPF (pancreatic progenitor cell differentiation and proliferation factor)
- RXYLT1 (ribitol xylosyltransferase 1)
- CDC20 (cell division cycle 20)
- ARHGEF25 (Rho guanine nucleotide exchange factor 25)
- RBPJ (recombination signal binding protein for immunoglobulin kappa J region)
- MAGED1 (MAGE family member D1)
- KRT81 (keratin 81)
- INTS4 (integrator complex subunit 4)
- TARDBP (TAR DNA binding protein)
- HRNR (hornerin)
- PKM (pyruvate kinase M1/2)
- NOP53 (NOP53 ribosome biogenesis factor)
- LRRC37B (leucine rich repeat containing 37B)
- HDAC5 (histone deacetylase 5)
- ZSCAN29 (zinc finger and SCAN domain containing 29)
